# EGF

Organism: Homo sapiens
Source: Harmonizome dataset LINCS L1000 CMAP CRISPR Knockout Consensus Signatures
Set type: gene perturbation
Association: gene-gene associations by differential expression of gene A following perturbation of gene B
Measurement: gene expression by L1000 assay

epidermal growth factor. This gene encodes a member of the epidermal growth factor superfamily. The encoded protein is synthesized as a large precursor molecule that is proteolytically cleaved to generate the 53-amino acid epidermal growth factor peptide. This protein acts a potent mitogenic factor that plays an important role in the growth, proliferation and differentiation of numerous cell types. This protein acts by binding the high affinity cell surface receptor, epidermal growth factor receptor. Defects in this gene are the cause of hypomagnesemia type 4. Dysregulation of this gene has been associated with the growth and progression of certain cancers. Alternate splicing results in multiple transcript variants.[provided by RefSeq, May 2010] (NCBI Entrez Gene Database, 1950)

Increased expression (250):
GNAS, CHIC2, POLR2I, ALCAM, NIBAN1, SERPINA3, SFTPB, GPM6B, SLC5A6, LTF, DKK1, CADM1, ANXA3, MEIS2, DNAJA3, SGK1, TACSTD2, NEBL, DYRK3, GPNMB, S100A7, TYRP1, FABP7, CXCL13, MNAT1,
HPGD, CCDC86, GPR37, RFTN1, CHAC1, FBXO11, NAV3, ZIC1, RGS4, PLBD1, CYP4B1, REXO2, FGFR1, CKAP4, LDHB, CAMP, APOD, TJP2, ZFAND5, S100A11, ZBTB10, DNMT3A, MLPH, DMD, PCP4,
GRN, SLC37A4, DDX42, ZFP36L1, MOXD1, NKX2-1, SFTPA2, CALML5, BAZ2B, ATP9A, QPCT, CYB5R2, HEY1, TBCB, ARMCX1, ATF3, VCL, DHRS2, CSRP1, MFAP3L, FASN, ID3, CKS2, CAPG, TMEM131L,
ST14, ADGRG1, ANXA1, VLDLR, WASHC4, GPR87, BAD, CST6, IL13RA2, RUBCNL, RAD23B, CNTN1, RPS4Y1, BCL11A, TRA2A, SYNGR2, S100A12, CNP, YBX3, KCNS3, KDM3A, PPIC, DDI2, TCL1A, WASF1,
G0S2, SPRY2, PWP1, SORL1, PSIP1, PTGER4, CHI3L1, TAF10, PKIA, FABP5, NELFCD, HSPA8, GNAI1, TSPAN13, BAZ1A, DUSP6, CDS1, SPIB, RNH1, ZNF750, USP9X, NAV2, EMX2, PEA15, DDAH1,
MAGEA11, HIRA, CAPNS1, MYL1, NPY1R, TM7SF2, BMP7, CSRP2, YME1L1, SCGB1A1, MTHFD2, STUB1, PSMD8, CDSN, TNKS2, CTNNA2, CDC42, BACH2, USP11, SLIT2, NUSAP1, CDKN2C, ARID4A, STK39, PAWR,
CREBBP, SC5D, CTSH, JUNB, PPM1H, ZC3H4, TOP1, PRAME, NDUFA3, S100B, SYNE3, RGS13, CD81, KRT2, DNAJC7, ELOVL5, KCMF1, KCNN2, LYZ, OGFRL1, EI24, ST18, PLCH1, KLK5, NHP2,
ERBIN, TRMT112, SPAG6, TLE4, IKBKE, CD59, TRMT2B, BDNF, SRPRA, RBM42, PCCB, NFKBIA, C1orf56, PTTG1, GPRC5A, TPD52L1, ITSN2, LGR5, PAX5, PLOD2, GYG1, HOPX, AHNAK2, NEK7, ZNF652,
PPP3CA, SCUBE2, MKNK2, CDH3, NCAM1, STT3A, ERGIC3, ODC1, NPDC1, KHDRBS3, MSRA, HSPA2, TIMP1, ADGRE1, ME1, ABCA12, BCAS3, CD36, FAM3C, PPM1B, HK2, EPB41L4B, CRISP3, AP2S1, EFR3A,
MS4A3, MTCL1, FMO2, XIC, WARS1, FABP6, DUSP2, CSTA, TUBB4B, NDRG4, TRIP6, C4BPA, DCPS, ARID4B, PCDH9, SMYD3, PNRC1, CTSG, LGALS3, CSPG4, LECT2, NME1, PPP3R1, SLC38A1, RAC1

Decreased expression (249):
PCNA, TARBP1, CXCL12, FCGR2B, CP, RBM34, CXCL5, TMEM176A, ST6GAL1, SLC7A8, LGALS4, GPX3, VSIG4, SAMSN1, IL10RA, RARRES1, MS4A4A, TSPAN4, AKR1B10, PALLD, TMEM176B, GIMAP4, RBM47, TIMM9, CCL4,
GAS6, ANPEP, CFD, ASS1, RGCC, SNAI2, AOC1, CLIC5, ALOX5AP, AREG, CEACAM1, RGS10, IGFBP4, TADA2A, IFI44, APOBEC3G, CRK, EVI2A, GZMA, RARRES2, NISCH, COL5A1, CHMP4A, SLAMF7, CALD1,
CYTIP, IL17RB, MMD, ABL1, ARHGEF3, ACAA1, MXRA5, LAMB1, ZBED2, AKR1C3, GPR65, CCL8, GLUL, MFAP5, PAN2, IGFBP5, EPHX1, ADM, C1QB, CFB, MUC5B, SPON1, TXNIP, MARCHF1, HMGCS2,
PAPSS2, PEG3, GIMAP6, ESR1, S100A14, TST, ETHE1, RAB20, GPR183, FCGR2A, DSE, BCAT2, H2AC6, MRFAP1L1, COLEC12, SGPP1, CXCL6, PXN, LEPROTL1, CD209, CD86, SIRPA, SOWAHC, CA12, FBLN1,
GIMAP5, ALDH1A1, MYO15B, F13A1, TM4SF1, NID2, C3AR1, SHLD2, CRYBG1, POP5, CPT1A, ACKR3, TFPI2, TTC38, GCNT3, CHSY1, GALNT10, PLSCR3, MUC4, XCL1, CASP10, CLEC5A, GPX2, CDH17, PDGFD,
ADAM28, BIRC3, MICALL2, GATM, CGRRF1, TM9SF3, ABCG2, LPAR6, GOLM1, CNDP2, TNS1, SLC7A7, MEIS1, TFF3, SIGLEC1, RIDA, TMEM45A, MYLK, CALCRL, RAB29, INTS8, SULT1A1, CLEC10A, ZDHHC11, TNFRSF1B,
TPM2, GRK5, TREM1, COX7A1, CEACAM7, RNASE6, BRD4, MKKS, COL5A2, CA2, SERPINB6, IL1R2, PHLDA1, CLEC11A, NT5E, NELL1, SULT1A2, AGTR1, CD300A, PI3, CARD10, TMEM230, GSDMB, C1QA, ACADVL,
VWF, RCBTB2, FGF9, IFI44L, PLP2, SLC30A1, NOP56, ZSCAN18, DIPK1A, SDC2, VGLL4, APBB2, PLAAT4, CDS2, SLC2A3, GABRE, CLEC2B, COL6A3, ABCC3, CAMK2N1, CES1, RRBP1, PCSK5, FECH, CD163,
BTN3A2, OSTM1, MARCHF8, STC1, IL18, HSD11B2, ALDH18A1, JOSD1, MAN1A1, CBS, VEGFC, H2AC25, VOPP1, ABHD4, LIMK2, CCR1, DACT1, PIEZO1, HSPA6, NR2F6, SLPI, SLA, SPOCK2, CRTC3, ANG,
TMPRSS4, ARHGEF10, INHBB, IL18RAP, SERPING1, SLN, CTDSPL, BTN3A1, FLNA, FXYD2, CISH, KAZN, TNFRSF25, LAMA5, CXCR4, CDHR5, RFC4, TUBA4A, EPB41L1, RNASE1, PCOLCE, RASGRP1, PRKCH, TIGAR

Link: https://ncbi.nlm.nih.gov/gene/1950
